Silenced gene: ERI3
Species: Homo sapiens
Database: CM4AI KOLF21J CRISPRi Gene Perturbation Atlas, Harmonizome

Up-regulated genes (258):
UBE2QL1, TBX21, KCNA5, THAP8, NFIL3, SYTL1, RCC1L, SCRG1, PGRMC2, HPR, DMBT1, SLC12A3, SLC22A25, RLBP1, TRHR, OR4D9, ACKR1, AEBP2, GUCY2D, GLRA3, SLX1A, ITGAM, ABL1, AKR7A3, PCDHGB5,
AKR1B15, FFAR4, BTG4, LYZL4, HSPB2, ADORA2A, MARCHF1, GCM2, XAF1, NBPF8, HBA1, NDRG1, HAPLN4, PRSS50, GFAP, SSTR1, NACA2, PADI6, AIPL1, ASDURF, HLA-DMB, EPHA5, SCN3B, FAM25G, TOPAZ1,
SPINK14, BATF, GNRHR, COX8C, ZNF292, HCLS1, PATL1, CHAD, H4C14, SLC7A13, KRT80, MAST4, KCNK9, C3orf22, ZC3H11C, BTNL2, SLC7A4, SAA1, PER2, PRM1, ATXN7L1, FGFBP1, CDKN2A, DDT, S100G,
C22orf42, CFAP184, PNPLA3, TENT5D, WDR87, LONP2, SCN10A, NT5DC4, OPN4, EFCAB12, CNGB3, LARP1B, PATE1, VAX2, ZNRF2, FIBIN, PANO1, MRLN, VPS13A, SKAP1, CYP2A6, OVOL3, FAM131C, OAZ3, LRRN4,
GREP1, SLC4A9, SLC22A7, TLK2, TRIM23, OR56B1, CYP26C1, C10orf90, IL27, LCP2, JAM2, TTI1, TIMD4, CEP295, LRRC25, CES3, NOTCH2NLB, GPR75, NCR3, CMTM1, PRAP1, WFDC8, ASB17, ATP13A4, NRXN3,
SLC39A10, OCSTAMP, KRT16, FOXG1, GDF7, OR10A4, MRPL3, IL12RB1, MOB3A, OR4N2, GJB3, ATXN7L3B, PRDM12, OLAH, MAU2, MOG, GMNC, HEY2, TBX22, CELF3, CYP4V2, SFTA2, JTB, SPMAP2L, PLAC1,
LEP, ABLIM3, HSPA1L, B3GALNT1, TMEM69, C1orf56, UGT2B4, KHDC1L, SLC51B, USP26, RNASE9, VWA3A, PCLO, ROPN1B, ASB4, PXT1, C16orf89, CNGB1, ENTHD1, PRRX1, MISP3, TLR2, RAX, HEPHL1, TYR,
PPP1R11, TMEM108, SRGAP1, LRRC59, SAP30BP, MRPS11, ETNPPL, SAMD15, HLA-DOB, TMEM86A, SUN3, TCHH, EBI3, HAPLN2, CD163, PCDHGA9, ELK1, ZNF704, RANBP3L, SNTN, CTRC, ACOXL, TVP23A, WDR53, GOLGA8J,
H2BC3, GABRD, ZPLD1, USP6NL, MARCOL, CLEC4G, DUSP26, OPRK1, GRIA2, DYRK3, SLC46A3, CDKL2, ZACN, ATF7IP2, B3GNT5, HERC5, RIMBP2, NHLH1, SMIM9, IL31RA, ZNF841, GPR20, LRRC75A, LIM2, PLA2G4E,
RBMXL3, USO1, MPIG6B, PAIP2B, SERPINE1, ITK, RNF148, COXFA4L2, HMOX2, OR10A2, NDUFV3, CSDC2, ANKRD61, AHNAK2, SYCP2, CLEC3A, RHCE, NLRP9, LOX, FMNL2, KRT3, ARHGEF15, TAF7, TUBA3D, WNT9B,
ASIC3, HAO2, TCF12, TEX35, RAG2, GSTM3, ACKR2, LHX5
